Set: SARS-BatSRBD_0Hour_23935999_GSE47961
Species: Homo sapiens
Database: Harmonizome dataset GEO Signatures of Differentially Expressed Genes for Viral Infections
Study: GSE47961
Link: http://www.ncbi.nlm.nih.gov/geo/query/acc.cgi?acc=GSE47961
Set type: virus perturbation
Association: gene-virus associations by differential expression of gene following viral infection
Measurement: gene expression by microarray

Increased expression (300):
NRF1, ZRSR2, PRR15, SEC22C, KALRN, STRADA, UBE2L3, LRRC34, MYB, STXBP4, TIPARP, ASB7, ARL14EP, WDR19, KANSL1L, PPFIBP2, LNX2, KLF12, DNAI4, TSPAN1, DET1, GRAMD1C, MEIS2, ATP6V1E2, LOC286272,
RRAGA, DTNBP1, RAB3D, SLC2A12, TRIM32, MTBP, CFAP70, FEM1B, CDR2, PIR, TMEM144, ALAD, C8orf76, ST8SIA1, KLHDC9, UBXN10, CD59, SCAMP1, TEKT1, CEP290, CORO6, RWDD2A, DCP1B, MAK, PGK1,
ZNF624, RIN2, NR2F2-AS1, TUBD1, GFM2, PFKFB3, VCF2, CAPSL, CDKN1B, LZTFL1, TRMT1L, EPDR1, MMD, C9orf72, PPP1R14C, EFHC1, SPAG6, KDM4D, ARMC2, SIRT4, ZNF500, C11orf52, ABI2, DAPP1, FAM13A,
LRRIQ3, BCLAF1, PPP2R2D, LOC257396, TIMM29, FAM209A, SPRY1, ST3GAL6, BRCA1, HCP5B, CECR7, PCYOX1L, PAIP2B, KCNE3, SCGB2A1, AKAP3, CIMAP3, BCL2L10, EXPH5, ANKRD65, KANK1, COMMD8, DYNLL1, GGACT, THTPA,
HILPDA, CEP192, KIAA0753, DUSP1, IFI44, PPM1F, CEP41, CCNB2, CAPS, LIMA1, KLHL6, FOS, IFT70B, NDUFAF8, EPB41L4B, CLTA, IFIT1, ARL3, CLXN, TENT4B, ZNF177, DYNC2H1, WDSUB1, LOC389705, UPF3A,
FAM182B, MEIG1, NUP37, RGS22, DRC2, NMNAT1, BHLHE40, RADX, PIK3R4, RLN2, NDUFC1, NPAS3, ORC3, ARRB1, HOOK1, AGR3, XK, EFNA1, RFX2, SERTAD4-AS1, RBM41, CHN1, PLEKHG1, NEURL4, GRHL2,
BTBD3, SMYD4, UBE2G1, SAXO4, ZNF84, CITED2, CYTH1, USP21, CXXC4, LRRC70, TMEM42, C12orf60, CNTN5, ANKRD37, FOXP1, EIF4ENIF1, TSPAN6, TMEM37, PPP2R5A, ABHD6, LDAF1, EGLN3, TNXB, ACCS, FOXJ1,
ZMYND12, MICOS10, TNKS, SIX1, FBXO36, SPEF2, ADH4, ZNF232, LOC100133039, YPEL5, TMEM121, TTLL11, MLF1, SYT8, CYP27A1, SETDB2, NRG2, CD200, TRIM24, MXD4, IQCK, GCSH, EBNA1BP2, ISCA2, TRIQK,
PSMA6, LEPROTL1, HSBP1, IQUB, DKFZP586B0319, BORCS7, PHF23, METTL21A, KIDINS220, ADM, GOLGA1, CCDC25, DRC9, FIRRM, RP9P, LRRC23, WWC2-AS2, LRRC43, CTNS, HSF2, LOC728392, IFT27, LRRC37B, ING2, LRIG3,
WDR49, ZNF292, SGK3, ZNF818P, FAM47E, PSIP1, ASB9, H4C8, ZCCHC24, CCNG2, PPT2, ABITRAM, TTTY5, KIF2A, ITGAE, CCDC190, PPIB, LOC100506844, ZNF718, GMNN, PDCD4, EFCAB7, SUOX, TBCA, OAZ2,
CFAP91, TUBB4B, TMCC2, EHF, MIER1, KCNJ15, PPP1R3C, ELP1, EED, KPNA5, PLD1, NR3C1, MAT1A, FAM120B, ARID2, HEXIM2, ZNF398, POFUT4, PRKCE, FBXL13, CAPN10, FMO2, C8orf58, TSPAN31, MMAA,
MAP3K19, IFT56, NUCB2, DSN1, AMY1C, GLCCI1, RND2, CIBAR2, UQCRQ, CARD9, TBCEL, CDKL3, DZIP1, TNFSF10, SLC18B1, GAS2, BRME1, BAMBI, SCLT1, RPGRIP1L, SNX7, GON7, DUSP19, AMZ2P1, MTIF2

Decreased expression (300):
RNF19B, RAB5IF, ZNF502, SLAMF7, ZNF326, NUP58, GAR1, PAG1, UMPS, KLHDC3, KRTAP1-1, LINC00342, ACOT9, LTO1, EFNB2, SLC30A7, RPL6, COL11A2, KLF11, FNTA, NIPBL, NCOA7, RBM47, AKIRIN2, DERL1,
AMFR, METRNL, FAM120AOS, C6orf62, TOR1B, B3GALT6, FAM91A1, FOSB, SRA1, EML4, GABPB1-AS1, SCAMP4, SH3BGRL3, LRP8, BECN1, ANKIB1, SLC25A51P1, CBFB, EIF5, PDP1, RAB5A, MTHFD1L, PRMT7, PITPNC1, C8orf33,
SAT1, ZNF14, PTP4A1, EXOC6B, ZNF317, NMRAL2P, PCBD2, SLC7A6OS, TJP1, AVEN, LRRC58, MYO6, PANK3, LMO7, CEACAM1, S100A3, GPR132, DENND6A, FYRD1, ATP1B1, DDX17, MESD, FAM86FP, INO80, SACS,
ELOC, FAM107B, MALT1, LYLDT1, CBR3, PLAGL1, SLC35D1, RAB43, MAP3K8, PHF20L1, ZNF350, CCDC142, CHD2, CIRBP, ZXDA, SAP30BP, ROCK1P1, ZNHIT6, GALNT5, LGALS14, DLG1, UTP14A, SRPRA, FLRT3, VPS29,
HSPA4, GPRC5A, SECTM1, CSNK2A1, PLAA, TXNIP, RAPH1, MRPS30, BTN2A2, SIKE1, MTDH, CYLD, MAFG, SNHG12, GATAD2B, GPR157, ZNF436-AS1, RPL32P3, TTF1, PRKAB1, DMAC2L, MALL, DHX8, RABGEF1, KRAS,
AP1G1, RAB27A, TRMT6, FAT1, WSB2, PLK3, MILR1, THRAP3, PRDX1, RAB2B, RO60, PITPNB, EPHX4, SAMD4A, DCUN1D3, POGK, LOC730183, TMEM41B, MCM9, GCNT3, MARCHF7, DUSP5, ZNF35, CTNNBIP1, DGKD,
LRRFIP1, GNL2, LINS1, ZNF783, UPF2, TUT7, NPC1, GART, ZFC3H1, DNLZ, PRKAA2, ATP5MC3, HLCS, RBM12, TRAM1L1, SWAP70, SPIN1, MGST1, UAP1, RANBP9, ADGRF4, ZNF416, CCDC71, BSDC1, NXT1,
USP45, PEA15, IL20, ENO1-AS1, DCAF13, ATRX, LSM12, PRMT6, UBE2I, RC3H2, CDC42EP2, GRPEL1, DOCK4, RNF19A, DEGS1, SCEL, PTPN2, SERINC3, DNAJA3, RRN3, DPH2, MOCS2, KIF26A, CARS1, ARV1,
ZFP91, CHRM3, LOC100133920, COQ10B, URI1, CLINT1, RPL31, UBE2F, EPM2AIP1, PIGL, MBNL2, MAFB, KPNA4, CCNY, ZNF256, AOPEP, USP25, KRT16P2, DEPDC5, MTAP, BNIP3L, ZNF641, NOP58, RFC2, ABLIM1,
COX7C, MINDY2, SLC25A32, TMEM185B, TRNT1, ARHGEF10L, POGLUT1, TBL1X, LOC644656, POMGNT1, ZNF26, AFG2B, GJA3, SPIRE1, TMPRSS11A, C3orf52, SCNM1, PGAP4, SP3, SPRYD4, ELOA, SLC25A51, ARPC4-TTLL3, RHBDD1, RAB34,
RHOG, SERPINB1, ASTE1, MON2, ZNF587, LCOR, SLC36A4, OFD1, ZDHHC5, ZNF302, NFKBIA, RRP7A, NOL9, MTMR6, MAPRE1, FASTKD4, FNDC3B, BTNL2, ESYT2, COX19, ACO2, PRKCI, LYPLA1, PHLPP2, TXN,
LOC100289230, ANXA3, SNHG7, RNF38, SLMAP, TNFRSF1A, DOCK9-DT, RNF41, CLCC1, VAMP3, SP2, NHSL1, FEM1C, MAGI1, KIAA1549L, HECA, USP9X, DENND4A, MRPS11, PPM1A, TOMM40L, BLOC1S6, KAT7, CCDC106, DOK7
